Organism: Homo sapiens
Source: CM4AI KOLF21J CRISPRi Gene Perturbation Atlas, Harmonizome

Up-regulated genes (190):
A3GALT2, ADAT3, AGAP2, AGBL4, AKR1C2, ANGPTL5, APOD, APPL1, ARRDC5, ASB15, B4GALT2, BCL2L15, BPI, BTNL2, C15orf62, C1QL2, C1QL4, C3orf80, C9orf57, CALR3, CAPN9, CASP4, CATIP, CCDC187, CCDC83,
CCR3, CD1A, CD300LG, CDK16, CDKL3, CDRT15, CEP104, CFAP97D2, CFHR3, CHRD, CLEC3A, CNGB1, CRYGN, CTTNBP2, CYP3A4, CYP4F12, DDC, DDIT4L, DMBT1, DMP1, DMRTC1, DRC7, DVL2, EDDM3A, EFHD2,
ERVV-1, EXOC3, FAIM2, FATE1, FGF17, FGF6, FGF7, FGFR4, GIMAP2, GNAT1, GNG8, GOLGA5, GPBAR1, GSAP, H2BC1, H3C11, HAO2, HBA2, HEATR9, HES2, HOPX, HPR, HTR1B, IL21R, IL5RA,
ILF2, ITGAD, ITGBL1, JSRP1, KIF26A, KIF2B, KRT17, LBHD2, LIMS3, LOX, LRIT3, LRRTM1, MAGEB2, MAGEF1, MAJIN, MAMLD1, MBOAT4, MED29, MLC1, MMEL1, MRPL50, NAPSA, NBPF9, NDUFS1, NEUROD2,
NIPA2, NMUR1, NOG, NPFF, NRN1, NSG1, NTMT1, NTRK1, NYX, OAS1, OOSP3, OR2B6, OR5H6, OSR2, PCDHA8, PCDHB6, PEBP1, PF4V1, PHACTR1, PIPOX, PNLIPRP3, PNMA5, POGLUT3, POLR2G, PON1,
PPM1G, PRB1, PRG4, PROX2, PTAFR, PTP4A1, PTP4A2, PTPN3, RAX2, RGS11, RGSL1, RHOXF2, RNGTT, RPL21, RSPH4A, RTP3, S100B, SERPINB3, SERPINB8, SGCA, SH2D1B, SH3BGR, SLC18A1, SLC35D4, SLC39A12,
SLC6A18, SLCO1C1, SLCO2B1, SMLR1, SNTA1, SOX3, SPATA31A6, SPATA31G1, SPEG, SSTR3, SSX1, ST3GAL3, STMN1, STT3A, TAS2R1, TAS2R10, TBC1D21, TCHH, TESPA1, TEX48, TGM4, TMEM132C, TMEM259, TMEM80, TMPRSS15,
TMPRSS7, TOPAZ1, TREX2, TRIM11, TRPV6, TTC39B, TTLL8, TUSC2, UNG, WDR7, YY1, ZC3H12D, ZNF233, ZNF534, ZNF705B

Silenced gene: EPHB6
